etanidazole-5730
Homo sapiens, Harmonizome dataset CMAP Signatures of Differentially Expressed Genes for Small Molecules

Set type: small molecule perturbation
Association: gene-small molecule associations by differential expression of gene following small molecule perturbation
Measurement: gene expression by microarray

Increased expression (99):
ACRV1, ADAM8, ADAMDEC1, ADGRD2, AFF2, AHNAK, ALDH4A1, ARVCF, ATAD5, CACNB2, CD48, CD79A, CD79B, CDH13, CDHR2, CDK10, CFAP45, CLCN7, CNOT9, COL9A3, COMMD4, CPT1A, CSF1R, CSNK1G1, CYP2A6,
DDX3Y, DRD2, EGR4, ENO3, FAM135A, FBXO31, FGF4, FGFR1, FUT7, GALT, GBP2, GDPD2, GOLGA6A, GPR15, H3C6, HECW1, HHLA1, HOXB2, HSD17B1, HYAL3, IL2, ITIH2, KCNJ15, KRT17, LSS,
MCOLN3, MECOM, MERTK, MIER2, MMP25, MUC5B, MYOT, NAA11, NFATC4, NOVA1, NPFF, NPRL2, PCDH12, PCOTH, PDE5A, PLD1, POM121L2, PPP5C, PRKG2, PTGDS, PTPRB, RABEP1, RASAL2, RBMS2, RGS3,
RIPOR2, RUNX1, SBNO1, SH3BP2, SHOX2, SLC26A1, SOCS3, SOX15, SYDE1, SYT13, TBCD, TDRD12, TFAP2C, TGFA, TIMELESS, TNFRSF11B, TNFRSF13B, UBXN1, USP46, VRTN, XCR1, XDH, YIPF2, ZNF154

Decreased expression (99):
CLSPN CYP39A1 BEX4 OTUD3 ANKRD26 NR3C2 WNT10B LDAF1 DNAI4 CNIH3 CYP20A1 KLHL28 MRM1 AP1AR CORT PITPNM1 MILR1 TEP1 GABRB2 ARL14 CRYBB2P1 IFIT2 MBTPS2 SH3BGR GMIP
FAM184A ZNF358 SUZ12P1 NXPH4 TMEM183A PLEKHA6 TRPM4 KLF3 TUBB2B SLC46A3 ZNF276 SNHG3 CAPN15 ABCA11P USP6NL IFNA14 GTF2A1 KRT4 SLC5A2 CNGB3 EFNA3 CDK3 MON1B MYO1D ARHGEF1
PTGS2 DUSP8 KRT31 TRMT2A LIPG TCEAL2 SHPK DHX35 CBR4 CDADC1 HOXC13 MYL5 NUDT6 SCN9A IL15RA DBNDD1 RNF2 USB1 POLR1F H2BC14 CLDN8 PRR7 TMEM53 FRS3 ZNF215
ACKR3 CEP131 ZNF701 HOXA6 RAB3A RWDD2A ZNF552 P3H2 EXD3 IL1RAPL2 ADAP2 BMP15 MICOS10P1 GRAMD1C IGSF3 USP8 STAG3L4 WFDC2 EHD3 GNG3 IPO8 B4GALNT1 TXLNG CDON
